Organism: Homo sapiens
Source: CM4AI KOLF21J CRISPRi Gene Perturbation Atlas, Harmonizome

Up-regulated genes (410):
A1CF, ABCB6, ABCC6, ABHD1, ABITRAM, ACADVL, ACBD4, ACSL1, ACTA2, ADAMTS8, ADAMTSL3, ADCK2, AIFM3, AK7, AKR1C2, AKR7A2, ANTKMT, AP4M1, APCDD1L, APOBEC3D, ARGFX, ARHGAP23, ARHGAP27, ARHGAP31, ARHGAP45,
ARHGDIB, ARL4C, ARL4D, ARV1, ASAH1, ATAD3C, ATMIN, ATP7A, BAG3, BCS1L, BFSP1, BHLHE40, BIRC5, BMAL1, BMP1, BORCS7, BORCS8, BRINP3, BTBD6, C10orf95, C11orf71, C16orf54, C1orf226, C1QL1, C1QL3,
C2CD4D, C3orf70, C5AR2, CACNA1D, CADM2, CALB1, CALCRL, CAMKK1, CAPN12, CBX7, CCDC102A, CCDC68, CCKBR, CD163L1, CD248, CD4, CD55, CDK10, CDT1, CEND1, CEP89, CFAP97, CHAC1, CLIC6, CMPK1,
CMYA5, CNBD1, CNPY4, CNRIP1, CNTNAP2, COL7A1, COL9A2, COLQ, COMMD9, COQ8A, COQ8B, COXFA4, CREB3, CREG2, CRYL1, CST6, CTSK, CUTA, CYP19A1, CYP2F1, DAAM2, DACH1, DCAF12L1, DCC, DCUN1D3,
DLK1, DMAC2, DOC2B, DOCK8, DRP2, DUSP10, DYNLT2, EBLN2, ECH1, EDDM13, EFEMP1, EIF1AD, EIF2B5, ELOVL1, EMILIN3, EML6, ESR1, ETV1, EXOC3L1, FBXO15, FBXO43, FBXO8, FHIP1B, FKBP7, FLRT3,
FLT3LG, FOXA3, GABRB1, GAPDH, GAPVD1, GARIN5A, GAS1, GJD2, GLIPR1, GLIPR1L1, GLYCTK, GPA33, GPRASP1, GPX2, GRPR, GTPBP3, H1-10, H2AC7, H2BC3, H2BK1, HBEGF, HERPUD1, HES1, HHIPL1, HLA-DPA1,
HLA-DPB1, HPS5, HTR1A, HTT, IDH3G, IFT25, IGSF6, IKBKG, IL4I1, IMPDH1, INO80B, INPP5K, INSRR, IRAK2, IRS2, ITPA, IZUMO2, JAKMIP1, JMJD6, JRK, KCNE1, KCTD15, KGD4, KIFC2, KLF15,
KLHL11, KRT15, KRTAP13-4, LCA5, LENG1, LGALS3, LGR6, LLGL1, LMF1, LMLN, LRRK2, LTBP4, LUC7L, LYPD3, LYRM1, M1AP, MAF, MAP1LC3C, MAP4K2, MCF2, MEIG1, MEIOB, METTL22, METTL5, MKNK1,
MLXIPL, MMP21, MMRN2, MOB3A, MPPE1, MT2A, MTM1, MXRA5, MYPOP, MYT1, NALF1, NCKIPSD, NDRG2, NDST2, NDUFB4, NDUFS6, NFIL3, NIPAL1, NIT1, NKAIN4, NMNAT1, NOS2, NPC2, NPFFR2, NPIPB2,
NPPA, NPRL2, NPW, NQO2, NTS, NUDT7, NXPH1, OPN1SW, OTOG, OXCT2, PALM, PAPPA2, PARP15, PCGF1, PDGFRB, PEX11B, PEX39, PGBD1, PGBD2, PGLS, PHLDB3, PIGH, PKMYT1, PLCG2, PLEKHM1,
PLIN5, PLPPR4, PNMA1, POU2F3, PP2D1, PPAN, PPEF1, PPFIA4, PPM1J, PPM1M, PPP1R14B, PRCD, PROS1, PRRG4, PRX, PSMB3, PSMB9, PYDC1, PYROXD2, RACK1, RANBP3L, RASSF3, RCSD1, RELT, REPS2,
REXO1, RFTN2, RFX5, RFX6, RGS14, RHBDL1, RHOC, RIC8A, RIDA, RLIG1, RNASEL, RNF122, RNF207, ROBO4, ROCK1, RPL3L, RPLP1, RPS23, RPS6KA4, RPUSD1, S1PR5, SAMTOR, SBSPON, SCTR, SDS,
SEC22A, SEMA3D, SERF2, SERHL2, SERPINB9, SGF29, SH2D3C, SIK1, SIRPA, SIRT7, SIVA1, SLC22A2, SLC22A3, SLC24A3, SLC26A8, SLC29A3, SLC35A1, SLC35E4, SLC39A4, SLC46A1, SLC4A3, SLC4A9, SLC60A1, SLC66A3, SLC7A10,
SNTA1, SPATA6L, SPDYE2, SPIB, ST8SIA5, STEAP1, STK4, STN1, STRBP, STYK1, SUMO2, SUV39H2, SYCE1L, SYCP2L, TAC1, TACR3, TAS2R4, TBC1D23, TBC1D24, TBC1D31, TBCC, TEK, TENT2, TGM3, THBS3,
TINAGL1, TLL1, TM4SF18, TMCO6, TMED1, TMEM256, TMEM276, TMEM81, TNFAIP6, TOR2A, TPRA1, TRIM54, TRMO, TSKS, TSLIG3C, TSPAN10, TSPAN19, TTBK1, TUBGCP6, TYMP, TYMS, UNC13C, USH1C, UTF1, VGF,
VIPAS39, WFDC2, ZBTB20, ZDHHC12, ZFAND2B, ZNF112, ZNF165, ZNF17, ZNF184, ZNF287, ZNF296, ZNF335, ZNF34, ZNF367, ZNF394, ZNF41, ZNF418, ZNF428, ZNF524, ZNF526, ZNF529, ZNF578, ZNF583, ZNF599, ZNF610,
ZNF613, ZNF629, ZNF653, ZNF672, ZNF692, ZNF75D, ZNF772, ZNF816, ZNF92, ZSWIM5

Silenced gene: INTS2
